BD-15-VR68_0.1uM
Homo sapiens, Harmonizome dataset NIBR DRUG-seq U2OS MoA Box Gene Expression Profiles

Dose=0.1uM, N-[[4-(3-methylphenyl)phenyl]methyl]-4-(1,8-naphthyridin-2-yl)butanamide, Succinate Receptor 1 (SUCNR1, GPR91) Antagonists targeting SUCNR1 (Novartis, 53358900)

Link: https://pubchem.ncbi.nlm.nih.gov/compound/53358900
Set type: drug perturbation
Association: gene-drug perturbation associations by differential expression of gene following drug perturbation
Measurement: gene expression by RNA-seq

Increased expression (2):
RNASEK, SF3B2

Decreased expression (1):
STRIP1
